GPR35 knockdown 96h HCC515
Homo sapiens, Enrichr library L1000 Kinase and GPCR Perturbations

Set type: genes differentially expressed after knockdown, knockout, mutation or overexpression of the named gene
Resource: https://clue.io/

Up-regulated or higher (300):
AMH, CUL7, UNKL, ZNF205-AS1, DIPK2B, TAFAZZIN, TRPM3, ADGRB3, AXIN1, GABRB2, ABHD4, AMHR2, TRAF3IP2, CLEC4E, LBX1, MPIG6B, IDI2-AS1, NDEL1, MVK, CD72, BACH1, VPS9D1, ST8SIA5, GAD2, CAPN10,
CAMSAP1, UBE3A, SENP6, TNXB, CASQ2, SHH, BIN3-IT1, GRIA3, NXPH3, PHF1, AAK1, ERCC2, GRIN2B, CCSER2, ERAP1, RPN1, PWAR5, NUP214, SRF, IMPACT, SNAP91, ARHGEF9, RGS7, DCTN1, IZUMO4,
SRC, HECW1, PDCD1, FLJ42627, FAM215A, SPATA1, PDE4DIP, BFSP2, GRM1, SLC2A4, SYN1, COL4A1, RNF40, NDOR1, CYP19A1, PDS5A, SLC1A4, ASTN1, CDK10, HRH2, RALGAPA1, CHRNB1, CDK5R2, SCN2B, SLC6A13,
PPP2R5A, RRN3P1, MEGF8, BCL2, POPDC2, ATP2A2, ADAMTSL2, TFEB, NPRL3, CXCR5, ADH7, SCN4A, ZNF839, ZZEF1, NPY2R, C1orf35, EPM2A, CDH15, LINC02249, BRF1, FEZ2, STXBP5L, SIRT5, ADARB1, ACSL6,
SESN1, SLC8A1, PTPRN, LRRC14, FZD7, TSC22D2, AQP4, APC, CPNE6, LINC01587, HTR1A, ZNF419, KIF5A, ZSCAN12, NOP14-AS1, SLC6A2, PARP16, TMEM94, KCNJ4, PIAS2, DNAJC28, IL17A, ZNF221, NELFA, GJC2,
UBE2B, SPSB3, CACNB1, CYP2U1, ACTR1B, TRPC5, RMND5A, PEX1, CXXC1, ENTPD3, DMWD, KIR3DX1, USP22, PPBPP2, EIF3J, ATXN2, ZNF770, LPCAT4, KRI1, GFOD2, ZMAT5, CDKN2D, LDB3, ZNF444, AKAP6,
STRADA, ASIC4, ARHGAP44, ABCA1, PCDHGA3, ITSN2, DOP1A, UBE2K, ZNF518A, RASGRF1, GRID2, RAP1GAP, TRAPPC13, PRR14, MAPK8IP3, CAV3, DNM2, MGAT4C, DMPK, PDCL, TNFSF11, SGCB, HNRNPH3, CADPS, FUT9,
ATP1B4, AQR, PART1, PAK5, GRM7, MEF2C, ICAM3, DGKQ, DDX24, FEM1B, KLF8, GRIP1, SKIL, NUDT7, PPWD1, KLHL18, PPP2R5C, CACNA1S, FAM193A, AGO4, KIAA0319, QTMAN, ST8SIA3, TOM1L2, YTHDC1,
ATXN3, SH3PXD2A, GADD45GIP1, CTCF, DUSP13B, YTHDC2, LTB4R, ATP1A3, C6orf47, AFAP1, CEBPA, USP46, GHRHR, RGS12, SUPT4H1, NOL7, GRTP1, TAAR2, BCAN, GH2, ASIC3, PHF14, ATP5MC2, GPR4, UPK2,
SKIC3, NR1H4, BCL2L13, ARHGDIG, MED22, GPX5, CSH2, KCNJ10, PIN1P1, NTRK3, NR5A1, BBS7, HTT, PPP1R3A, RAPSN, CENPO, ZNF287, HIF1AN, MTMR10, FAM204A, SLC26A1, CRYBA2, SMAD4, ABCA4, TRPC6,
HSPB2, PHLPP1, ATP8B3, RECQL5, BLTP3B, KISS1, AGAP2, MAP2K5, GNAO1, MAPKAPK5, KIF1A, KCNA2, SLC39A2, MYOZ3, MYL7, PTGER1, CRTC1, HACL2, GJA5, TMA16, CSHL1, PDCD5, RAD51B, CDK5R1, RASAL2,
BRAP, CSH1, ADAM22, ZFP37, ZNF771, BMP3, RFC1, GABRB1, MAP1LC3B, MBD3, RNF185, LY6G5C, POMC, ANKS1B, TRPC3, ZBTB22, ATF7IP, MAP7D3, CAMKMT, CPLX2, CLCN6, GSTCD, MEG3, PAPPA2, PAM16

Down-regulated or lower (300):
ABCB9, ABCF2, ACKR5, ADAM18, AKAP4, AKIRIN2-AS1, AMBRA1, AMELX, AMELY, ANKMY1, AOC4P, ARFRP1, ARHGEF5, ARMCX4, ASIP, ASMT, ATF2, ATXN3L, BCL2L11, BMP8B, BTG4, C13ORF41, CA5A, CBL, CBX8,
CCKAR, CCL7, CCN6, CCR8, CD180, CD84, CDC27, CDC42EP2, CDKL5, CDX4, CEACAM21, CFAP74, CHRNA4, CLOCK, CNOT6, CNOT9, CPVL, CSN2, CSNK2A1, CTNND1, CTNS, CYLC1, CYP7B1, DCC, DDR1-DT,
DNAAF1, DNAAF8, DNAH2, DNAH9, DOC2B, DPYSL4, EEF1G, EFCAB6, EHMT1, EIF2B2, ENTPD7, EPB41L4B, EPHA3, EPO, EPPIN, EXT1, FAF2, FBXO22, FBXW10B, FEN1, FKBP1A, FLJ13224, FOXD2, FOXL1, FRMD4B,
GABARAPL3, GABRG3, GCNT4, GDNF, GEMIN8, GJA9, GNL3LP1, GPR45, GPR50, GRK3, GSG1, GUCY1B2, H2AC16, H2AP, H2BC15, H3-4, H4C2, H4C6, HAP1, HDAC3, HIPK3, HNRNPUL2, HOXB3, HOXC11, HSD17B3,
HSPA12A, HTR1D, HTR7P1, IFNA2, IFNA6, IFNAR2, IFT25, IGH, IKZF2, IL27RA, INO80B, INSRR, JHY, KAT6A, KBTBD4, KCNA4, KCNH2, KCNJ13, KCTD13, KIF25-AS1, KIR2DL2, KIR2DS5, KLF15, KMT2A, KPNA5,
KRT19P2, KRT37, KRTAP1-1, KRTAP1-3, KRTAP2-4, KRTAP4-7, KRTAP9-9, L2HGDH, LILRP2, LINC00474, LINC01558, LINC01963, LOC100130331, LOC100131298, LOC100294145, LOC202181, LOC284244, LOC441204, LOC441601, LOC729799, LRAT, LYZL6, MAFK, MAGOH2P, MAP4K2,
MAPK8, MARK2, MATN1, METTL5, MIP, MKRN3, MRM1, MRPL20, MRPL49, MTNR1B, MUSK, NAT10, NOS2, NPTX2, NRF1, NUMA1, NUP160, NVL, OCM2, OPN1SW, OPRPN, OR2B2, OR2F1, OR2J2, OTUD7B,
PACC1, PACRG, PAX7, PBOV1, PCDHB17P, PCSK7, PDZD7, PHAF1, PHLDB1, PIK3R4, PIWIL2, PLEKHM1, PLLP, PMS2P4, PPIEL, PPP2R1B, PPP4R2, PREX2, PRICKLE3, PRKAA2, PRKCG, PRPS1L1, PVT1, PYGO1, QTGAL,
RAC2, RAD54B, RDH8, RFXAP, RHEB, RHO, RPL21, RPL3, RPL35A, RPLP0, RPS15A, RPS20, RPS27, RPS3, RPS3A, RPS6KA6, RRAGB, RSPH14, RSPH6A, RYK, SDHD, SDK2, SHB, SLC19A4P, SLC25A30,
SLC25A6, SLC30A4, SLC35A2, SLC38A1, SLC43A1, SLC6A9, SLC7A5, SLCO1A2, SLCO5A1, SMIM2, SNED1, SOX14, SP2, SP3P, SPATA6L, SPDEF, SSRP1, SSX3, STARD8, STAT5A, STMN3, STX3, SYCP1, TAAR3P, TACR1,
TADA2A, TAF4, TAS2R16, TAS2R7, TAS2R9, TBC1D22B, TBC1D29P, TBX5, TEDAR, TEP1, TES, TEX12, TEX13A, TEX13B, THPO, TICAM1, TJP3, TLL1, TNFRSF10D, TNFSF15, TRAV8-3, TRBV10-2, TRIM62, TRMT44, TSNAXIP1,
TSPAN2, TTLL5, TTPA, TUBGCP2, TUT4, TXNRD3, UBA3, UBQLN3, UNC93A, USP49, WNT8B, XYLB, YY2, ZC2HC1C, ZC3H13, ZKSCAN8, ZNF197, ZNF202, ZNF208, ZNF3, ZNF391, ZNF41, ZNF460, ZNF609, ZNRF4
